# TUL_XX087

Organism: Homo sapiens
Source: Harmonizome dataset LINCS L1000 CMAP Chemical Perturbation Consensus Signatures
Set type: small molecule perturbation
Association: gene-small molecule associations by differential expression of gene following small molecule perturbation
Measurement: gene expression by L1000 assay

Increased expression (1):
USP13

Decreased expression (4):
- RALB (RAS like proto-oncogene B)
- UBE2A (ubiquitin conjugating enzyme E2 A)
- STAT1 (signal transducer and activator of transcription 1)
- PLSCR1 (phospholipid scramblase 1)
